Organism: Homo sapiens
Source: Enrichr library LINCS L1000 Chem Pert
Set type: genes differentially expressed after treatment with a drug or compound
Resource: https://clue.io/

Up-regulated or higher (38):
CCHCR1, PTK2B, ADH5, PRCP, CDT1, IL17RC, TCP10L3, RIMS2, ARHGEF18, ACTG1, IGHM, INPP4A, KDM4B, DICER1, NR3C1, ARFGEF1, HSP90B1, MELK, DCN, HSPH1, CETN1, HTR5A, KIF5C, POLE2, RPAIN,
DOCK6, AASS, MPIG6B, C11orf71, CCDC25, MSX1, RGS10, VWA7, ADCY2, CCDC59, ATP6V0E1, SMNDC1, CCL25

Down-regulated or lower (28):
YRDC, HNRNPH2, ANGPT2, DDR2, OXCT1, AOAH, FZD1, CRB1, ALMS1, PTK2, ZNF862, AMDHD2, CYP2A6, SHTN1, HAB1, SPP1, PLCB3, DAXX, DSN1, MAPKAPK2, ANAPC5, LINC01565, BBS4, RNH1, SGF29,
CCND3, AKR1C1, GPAA1

Gene set: CPC007 PC3 6H-ncgc00181736-02-10.0
